# SBNO2

Organism: Homo sapiens
Source: CM4AI KOLF21J CRISPRi Gene Perturbation Atlas, Harmonizome

Up-regulated genes (218):
ACKR5, ACO2, ADAM12, ADGRA1, ALPG, AOC1, APLN, ARMH2, ARPC2, AWAT1, BBS5, BMP5, C11orf96, C1QTNF9B, C2CD4B, C2orf78, C3orf70, C4orf50, CALR3, CAPS, CARD14, CASP9, CASQ1, CCDC38, CCDC85C,
CD40, CD86, CDK5R2, CEBPA, CEP135, CFAP206, CHD9NB, CHRND, CHST5, COX7B2, COXFA4L2, CPNE8, CRLF3, DDN, DES, DHRS3, DKK1, DLX1, DLX4, DMRTB1, DMTN, DPRX, DRD4, ELAC2, EPM2AIP1,
ERFE, FAM151A, FAM32A, FBXO22, FCGR2A, FGF7, FMO2, G0S2, GABRA1, GABRG2, GALNT17, GBP2, GDPD4, GFI1B, GLT6D1, GNA15, GNG8, GOLGA6A, GPR22, GPR50, GPRC5A, GSG1, GUCY2D, HAPLN2, HCN2,
HEATR9, HES2, HLA-DOB, HLCS, HTR2A, HTR4, IBSP, ICAM4, IRF5, ISLR2, ITGB3, JAKMIP3, KCTD19, KIF19, KRT80, KRTAP5-2, LCNL1, LGALS14, LOC124903233, LRRIQ4, LURAP1L, LYLDT1, LYZL6, MAEL, MAP3K7CL,
MBOAT4, MEIG1, MESP2, MMP10, MORC1, MPP4, MPZL1, MRO, MS4A4E, MSI2, MTHFD1L, MYL10, MYMK, NAAA, NCK2, NEU4, NLRC3, NLRP7, NOX1, NPM2, NXPE1, OASL, OR14A16, OR14A2, OR2AG1,
OR2L2, OR2T8, OR56B4, OR8D4, OVOL3, P2RY6, PARVG, PAXBP1, PCDHB14, PCDHGA11, PIWIL3, PLA2G12B, PLIN1, PNLIPRP2, POTEF, PPM1B, PPP1R13L, PROCA1, PRSS38, PTGFR, PTPMT1, PTPRQ, PTTG2, R3HDML, RAB40AL,
RASSF6, RAX, RFX2, ROPN1L, RP1L1, RTP4, SAMD7, SAV1, SDR16C5, SELE, SELP, SERPINA10, SERTAD4, SH2D7, SIRAL2, SIRT5, SLC22A13, SLC22A14, SLC22A24, SLC38A8, SLC46A2, SLC52A1, SLC5A4, SLC9A4, SLCO2B1,
SLX1B, SMTNL1, SOFU1, SP6, SPATA31C2, SPINK13, SPX, SRD5A2, SRMS, SST, SSX3, SVOP, TAL2, TBPL1, TDRD6, TEX12, THBD, TINAG, TMEM217, TMEM235, TMEM238L, TMEM59, TNFRSF13B, TOB1, TRIM67,
TRPM4, TRPS1, TTPA, TYRO3, UPK3A, VAX2, VCX3B, VSIG10L2, VWA1, WNK4, ZAP70, ZAR1, ZC3H11C, ZFP92, ZNF490, ZNF521, ZNF534, ZNF99
